Organism: Homo sapiens
Source: Harmonizome dataset LINCS L1000 CMAP Signatures of Differentially Expressed Genes for Small Molecules
Set type: small molecule perturbation
Association: gene-small molecule associations by differential expression of gene following small molecule perturbation
Measurement: gene expression by L1000 assay

Increased expression (90):
1060P11.3 ABHD4 ACKR3 AKAP13 ANKRD36B ATP9A AZGP1 BACE2 BCL3 BCL6 C6orf62 CBX7 CCNG2 CD59 CEACAM6 CHI3L1 CITED2 CP CREBL2 CRISP3 CST1 CTDSP2 CTSS CYFIP2 CYTH1
DST ERBB3 ERBB4 ESR1 FGG FOXN3 FOXO4 GAA GAS6 GBP2 GLUL GPR137B GRN H1-2 H2AC6 HBP1 HECA HMOX1 IFITM1 IL6ST ITM2B JUP KDM3A KLF9 KLHL24
LBH LOC100272216 LRP10 LXN MAN2B1 MCL1 MMP9 MT1F MT1X MVP MXI1 N4BP2L1 NBR1 PBXIP1 PIK3IP1 PLAAT4 PTGS2 RAB31 RALGDS RPS4Y1 SAT1 SELENOP SGK1 SLC46A3 SMAD3
SOX4 TFAP2C TFPI TLE2 TLE5 TMEM59 TMT1A TNFSF10 TNS3 TPP1 TRIM22 TSPAN6 TXNIP WDTC1 YPEL5

Decreased expression (90):
- ADH1B (alcohol dehydrogenase 1B (class I), beta polypeptide)
- AK4 (adenylate kinase 4)
- ALDH1A1 (aldehyde dehydrogenase 1 family member A1)
- ANXA3 (annexin A3)
- AREG (amphiregulin)
- ATP1B1 (ATPase Na+/K+ transporting subunit beta 1)
- BNIP3 (BCL2 interacting protein 3)
- BZW2 (basic leucine zipper and W2 domains 2)
- CALM1 (calmodulin 1)
- CDC6 (cell division cycle 6)
- CDK4 (cyclin dependent kinase 4)
- CEP15 (centrosomal protein 15)
- CKAP4 (cytoskeleton associated protein 4)
- COL14A1 (collagen type XIV alpha 1 chain)
- CSE1L (chromosome segregation 1 like)
- CTPS1 (CTP synthase 1)
- CX3CR1 (C-X3-C motif chemokine receptor 1)
- CYCS (cytochrome c, somatic)
- CYP1B1 (cytochrome P450 family 1 subfamily B member 1)
- DKC1 (dyskerin pseudouridine synthase 1)
- DNAJC9 (DnaJ heat shock protein family (Hsp40) member C9)
- DPT (dermatopontin)
- EBP (EBP cholestenol delta-isomerase)
- EIF1AX (eukaryotic translation initiation factor 1A X-linked)
- EIF5 (eukaryotic translation initiation factor 5)
- ELOVL6 (ELOVL fatty acid elongase 6)
- ENOPH1 (enolase-phosphatase 1)
- FBLN1 (fibulin 1)
- FEN1 (flap structure-specific endonuclease 1)
- GSTM3 (glutathione S-transferase mu 3)
- HSPA8 (heat shock protein family A (Hsp70) member 8)
- IGF1 (insulin like growth factor 1)
- IRAK1 (interleukin 1 receptor associated kinase 1)
- KCTD12 (potassium channel tetramerization domain containing 12)
- KRT6B (keratin 6B)
- L1CAM (L1 cell adhesion molecule)
- LAGE3 (L antigen family member 3)
- LGR5 (leucine rich repeat containing G protein-coupled receptor 5)
- LOC100505650
- LPL (lipoprotein lipase)
- LTF (lactotransferrin)
- MCM3 (minichromosome maintenance complex component 3)
- MCM6 (minichromosome maintenance complex component 6)
- MCUR1 (mitochondrial calcium uniporter regulator 1)
- MYBL2 (MYB proto-oncogene like 2)
- NME1 (NME/NM23 nucleoside diphosphate kinase 1)
- NOLC1 (nucleolar and coiled-body phosphoprotein 1)
- NPM3 (nucleophosmin/nucleoplasmin 3)
- NPR3 (natriuretic peptide receptor 3)
- NPY (neuropeptide Y)
- NRIP1 (nuclear receptor interacting protein 1)
- PAICS (phosphoribosylaminoimidazole carboxylase and phosphoribosylaminoimidazolesuccinocarboxamide synthase)
- PCNA (proliferating cell nuclear antigen)
- PDSS1 (decaprenyl diphosphate synthase subunit 1)
- PDXK (pyridoxal kinase)
- PEA15 (proliferation and apoptosis adaptor protein 15)
- PEG10 (paternally expressed 10)
- PGM1 (phosphoglucomutase 1)
- PLAGL1 (PLAG1 like zinc finger 1)
- PMP22 (peripheral myelin protein 22)
- PNP (purine nucleoside phosphorylase)
- PPARG (peroxisome proliferator activated receptor gamma)
- PPIF (peptidylprolyl isomerase F)
- PRMT1 (protein arginine methyltransferase 1)
- PRSS2 (serine protease 2)
- PRSS3 (serine protease 3)
- PSMG1 (proteasome assembly chaperone 1)
- PYCR1 (pyrroline-5-carboxylate reductase 1)
- RAN (RAN, member RAS oncogene family)
- RANBP1 (RAN binding protein 1)
- RFC3 (replication factor C subunit 3)
- S100A6 (S100 calcium binding protein A6)
- SCD (stearoyl-CoA desaturase)
- SEH1L (SEH1 like nucleoporin)
- SERPINB5 (serpin family B member 5)
- SERPINE2 (serpin family E member 2)
- SFN (stratifin)
- SRM (spermidine synthase)
- SRP72 (signal recognition particle 72)
- SRPX (sushi repeat containing protein X-linked)
- TFRC (transferrin receptor)
- TLCD3A (TLC domain containing 3A)
- TPM1 (tropomyosin 1)
- TRIP13 (thyroid hormone receptor interactor 13)
- TUBB (tubulin beta class I)
- TUBB2A (tubulin beta 2A class IIa)
- TYMS (thymidylate synthetase)
- WSB2 (WD repeat and SOCS box containing 2)
- YWHAH (tyrosine 3-monooxygenase/tryptophan 5-monooxygenase activation protein eta)
- ZWINT (ZW10 interacting kinetochore protein)

Set: BRD-A18328003_GDC-0980_BT20_24_h_0.12_um
